Cell-essential genes in RPMI-8226
Homo sapiens, BioGRID ORCS

Genes with a Scaled Bayesian Factor (BF) greater than 0 were identified as fitness genes (hits) for this cell line in this CRISPR screen. The modified BAGEL analysis computed gene-level BFs by the sgRNAs by averaging them instead of summing them. A 5% FDR threshold was used.

Cells: RPMI-8226 (Multiple Myeloma Cell Line)
Setup: Timecourse, 14 Days
Phenotype: cell proliferation
Library: Human CRISPR Library v.1.1 (CRISPRn, knockout, Cas9)
Format: Pool, negative selection
Genes scored: 17995
Analysis: BAGEL
Hit criterion: Score.1 (Bayes Factor) > 0.0
Study: Behan FM (2019), PMID 30971826

Hits (1193):
YBX1, YARS1, XRCC6, UBA52, TYMS, POLR1F, TRAPPC3, SUPT16H, SRSF3, SRSF2, SPC24, SNRPG, SNRPE, SNRPA1, SMU1, PRELID3B, SF3B5, SARS1, RPS4X, RPS3, RPS28, RPS23, RPS21, RPS15, RPS14,
RPS12, RPL5, RPL37A, RPL32, RPL31, RPL23, RPL18A, RPL15, RPL12, RPF2, RPAP1, RPA3, RGPD6, RAN, RAD51, PSMA7, PSMA3, PRPF4, PRELID1, PPWD1, PPIA, POLR2L, POLR2B, POLR2A, PLK1,
PLGLB2, PHB2, NSF, NPIPA5, NCBP1, NARS1, LSM3, KIF11, HMGCS1, H2BC7, GGPS1, FDPS, FAM86B1, ERH, EIF4A3, EIF3F, EFTUD2, DTYMK, DTL, DNM2, DHX9, DHFR, DHDDS, DDX56, DARS1,
DAD1, CPSF3, COPS5, CCT6A, CCND2, BCL2L2-PABPN1, AURKB, ATP6V1E1, ATP6V1A, ANAPC10, ABCE1, PUF60, GINS1, RPL3, UBL5, ACTL6A, SNRPD3, SNU13, ATP6V0C, MED20, RRM1, RPL13, RPL10A, SAP30BP, PKMYT1,
EIF4E, RPL11, MAT2A, WDR33, UMPS, USP39, ACTR10, POLR2G, SF3B3, PSMC5, CCT8, GTPBP4, RPA1, ISCU, IRF4, NIP7, PRPF38A, NUTF2, BNIP1, SBDS, IARS1, NCBP2, RAD51C, PSMC3, GMPS,
LSM2, RRN3, RPS19, MAK16, RANGAP1, MED6, GTF2B, COPB2, WDR82, GTF2H3, TUBG1, ESPL1, MED4, TCP1, RPL8, UPF2, RPL6, RPLP1, CCNK, TIMM13, ENY2, SF1, NSL1, RPS20, BIRC5,
PSMB3, H2AC14, TICRR, POLR2E, IQCB1, NOP16, RPS24, VCP, RMP64, UBTF, KIN, GPN2, SUPT6H, CSE1L, POLR3A, POLR3B, ADSL, RIOK1, ECD, HNRNPL, WDR75, RPL30, H2BC3, SF3B6, DDX54,
POLD1, CENPM, PSMC6, MFAP1, SPC25, ARL2, COPB1, SRP19, PCID2, MED14, MAD2L1, PRPF19, XAB2, RPL17, NUP160, LSM4, CDK1, UBE2I, CDC23, VPS25, AP2M1, POLR1B, CDC7, ERCC3, DUT,
CDC16, SNRPF, PSMB6, RPS16, NUDT21, IGBP1, TINF2, PSMA1, PSMB2, RPS11, MED11, PSMA5, MVD, RPL21, RPP38, THOC2, ORC6, RBMX, CWC22, ATP6V0D1, NAMPT, ATP6V1B2, TONSL, RPL13A, CTCF,
PCNA, GTF2E1, DYNC1I2, SDHC, RPL36, PPIL2, TUBGCP4, SEC61A1, MED31, EEF2, XRCC2, DDX21, DGCR8, PMPCB, HEATR1, RPS7, AARS1, CDK9, CDC45, MTREX, PAFAH1B1, RPL36A, PSMD11, BCAS2, SNRPD1,
VPS28, SF3A3, PHB1, PFDN2, DENR, CHEK1, NEDD8, PSMD6, PSMB5, TARS1, TSR1, POP5, FNTB, EIF2B2, CHAF1B, ACTR2, PRPF8, DBR1, MCM7, GSPT1, RPL27A, SMG6, PRAMEF6, AP2S1, LSM7,
PCYT1A, NAA50, DKC1, FPGS, SS18L2, NAPA, DDX52, KRAS, DHX37, CAD, DDOST, PRPF38B, CENPK, RPL18, GFPT1, RPS5, SKIC8, RRM2, RABGGTB, SEH1L, NPLOC4, SMC1A, PSMA2, ELOB, FBXW11,
GPX4, WDR12, NOP56, SUPT5H, SLC9B1, POLR2C, SDAD1, ATP1B3, CCT3, GTF2A2, PDPK1, CTR9, RNF20, SRP68, LTO1, RSL1D1, SCFD1, RTF2, WDHD1, PAM16, INTS11, STX18, CKAP5, SRSF1, RPP30,
RPL7L1, LCE1A, RCC1, TPT1, TADA2B, KIF23, MAGOH, RRP12, KAT8, GMPPB, SNAPC1, PHGR1, MYC, TRMT112, RPS27A, NIFK, COPA, BUD23, RPL26, ALG1L1P, FARSB, PSMB4, RPL34, ARFRP1, BCL2L1,
ALG2, POLR3F, LUC7L3, WDR43, TNPO3, TTC27, EIF2B4, LCE1E, COPZ1, SAE1, RPS8, YRDC, BANF1, NOP58, ITPK1, NAA15, PPP4C, LSM5, MED23, YJU2, UFD1, DAXX, URI1, NHP2, SMNDC1,
TRNT1, SKP1, TXNL4A, SNW1, CTDP1, CCT7, EIF2S2, SRSF7, RUVBL1, CDC37, UBE2M, DHODH, RPS18, EIF4A1, RPS13, MARCHF5, WDR3, CDC123, PRC1, KRTAP5-10, PCBP2, GOSR2, BYSL, H3C13, PDRG1,
NRF1, TSR2, MVK, ANAPC1, CDC27, NEDD1, RPL27, DDX49, COPS4, RPS9, CPSF2, CINP, MAD2L2, ARL1, OGDH, NSA2, SEC61G, HNRNPC, DLST, PSMD14, PSMG4, AQR, SMAD7, CHMP2A, RARS1,
EIF3M, QARS1, SLC35B1, EIF2S1, CCT5, FCF1, CENPW, RACK1, NAT10, GNB1L, ALYREF, NUP43, CAB39, SDHD, MTBP, EMC7, UBA2, SAMM50, GINS2, KARS1, TAF6L, MIX23, HNRNPK, THOC1, POLR2I,
TARDBP, GARS1, SDE2, EAPP, DDX59, DNAJC11, DLD, RPLP0, RPL7, XPO5, RBBP5, H3C14, SMARCA5, SMC4, EIF6, PSMC1, MED28, CCT2, INTS9, CENPN, NUS1, HAUS1, EIF5A, RUVBL2, ATP6V1D,
TAF13, WARS1, NMNAT1, VARS1, TRAPPC11, NELFCD, RPAP2, SPDL1, EIF2S3, EIF2B1, NMT1, PRMT1, H2BC4, RPL4, RPL35, XRCC5, RFK, YKT6, GTF2F1, RPL19, SNRPD2, ATP6V1F, SPCS3, NOL6, NUF2,
CHMP6, KPNB1, WDR70, EIF3D, MCM6, GRPEL1, CFL1, SEC13, ELOC, MZT1, EXOSC2, CDIN1, INTS4, NOL10, RPP14, GNL3, TXN, U2SURP, COPS2, NOP14, BRF2, COX17, PGM3, HNRNPH1, NCAPH,
MAX, TOMM22, KRTAP4-11, SYMPK, ZNG1C, PSMC2, EIF5, RRP9, PGD, CFAP20, GPN1, SACM1L, PPA1, POLD2, CDC5L, TRAPPC2, KRTAP5-7, DDX47, EIF3B, ATL2, NUP155, SNAPC2, SRSF10, H3-4, SF3A1,
RPL14, THG1L, CCNH, TTI1, MFN2, U2AF1, TFRC, NMD3, BUB3, THAP1, RRP1, KNL1, WAC, TSG101, RCL1, CARS1, LGALS9C, TERF1, TOP1, CENPE, TP53RK, EIF2B3, PSMA4, MCL1, RAE1,
FARSA, DDX20, EIF3A, COPS8, EED, POLR1C, CDT1, ATP6V1G1, ASH2L, LARS1, GABPA, DDX10, BTF3L4, WDR18, NAA38, ATF4, CRCP, RFC4, POLA2, PSMD13, UTP20, MARS1, CSTF3, RFC5, MRPL34,
SMS, SNRNP25, TOP2A, HAUS3, RAD21, SSU72, TTC1, GUK1, COPS6, ATP5F1C, IMP3, RBMX2, CHCHD3, HSPA8, RPLP2, EEF1B2, PSMB7, SRBD1, TUBA1B, RABGGTA, DPH3, MED17, CDC26, PFN1, FBXO5,
DDX18, FIP1L1, RNGTT, NUP98, HCFC1, DDB1, SSRP1, RPS6, DNAJA3, UBE2V1, IPMK, TXNL4B, CDK7, EIF1AD, H3C15, CDK11A, DPY30, SEC63, MTOR, SPOUT1, MAF, SNRNP200, DHFR2, RIOK2, HSPA5,
SLC25A3, SCAP, DSN1, WDR77, RPL7A, DYNLRB1, MED22, URB2, GTF2F2, STRAP, VIRMA, POMP, EPRS1, SLC2A1, PAF1, BUD31, UTP11, RPL22, POTEI, UBA1, KIF14, GTF2H1, RINT1, TEX10, SMC3,
TOMM40, FNTA, PTPN11, MTHFD1, PFAS, KRR1, PSMD1, PPP3CB, POP1, PLK4, MED1, SEL1L, NAPG, TTK, POP4, RPS25, DUXA, RAMAC, ACIN1, KCMF1, ANKLE2, ZNF207, ARMC7, AAMP, SART3,
SF3B4, MDN1, SNRNP70, GBF1, PPP1R7, ZPR1, EIF2B5, RPS2, DYNC1H1, ANAPC4, RPL38, MED21, SDHB, ATP1A1, BANP, AHCY, ACTR6, RPSA, PPP1CB, HSP90B1, TAFAZZIN, IFITM3, MED27, RPL28, SNRPB,
LAS1L, RAB7A, UPF1, GOLT1B, HJURP, PPP1R11, COG8, COX7B, EXOSC6, THOC7, MED10, ADSS2, PWP2, ARCN1, CTNNBL1, SGF29, POLR2F, RPS19BP1, RBM14, NCAPG, CSNK2B, CDC20, LONP1, HARS1, RAB6A,
RBBP6, GOLGA6A, XRCC3, DHX15, COX19, U2AF2, NOL12, MED7, LSG1, MRPL48, DPM1, TUBGCP3, FAR2, FTSJ3, THOC5, TRAPPC1, POLE, SNF8, H2BC9, POT1, ELL, GMNN, TMA7, BCS1L, MCM5,
SNX6, SRP9, NBAS, DNTTIP2, RPL29, MPHOSPH10, SPANXN2, ZWINT, KRTAP5-11, PSMG3, SLU7, MYH9, NRBP1, PGGT1B, ATP5MG, TUBGCP5, RPA2, ALG1, RBM25, RFT1, LAMTOR3, POLR2D, PMF1-BGLAP, LIPT1, EIF1,
SUPV3L1, PHAX, PSMA6, ADAR, PMM2, GINS4, KRTAP9-4, RAD51D, INTS8, BORA, CCNA2, TAF1B, HIGD2A, CENPA, PIM2, CTC1, CCT4, FKBP1A, BCLAF1, BARD1, PMF1, CNOT9, DHX8, NGDN, IPO13,
EIF1AX, MED30, USP5, TOMM20, PISD, SF3A2, TUBA1C, SAP18, HYPK, TAF1C, BRIX1, SMARCB1, KRTAP5-6, POLR2H, LSM11, POLR3K, ATXN10, EIF3J, PABPN1, DNAJC9, UBE2G2, UTP23, MCM2, YWHAE, GGTLC2,
CHCHD4, CRLS1, TAF8, ATP2A2, NOL8, AHCTF1, BMS1, PDCD11, UGT1A5, RSL24D1, NDUFC2-KCTD14, RRS1, LSM6, HK2, SPDYE1, H2BC6, PRPF40A, ATP6AP1, ATP6AP2, IPPK, MED18, ZRSR2, YAE1, MED24, NRDE2,
ANAPC5, EEF1A1, UTP4, CBX3, METTL14, AFG2B, ALG9, PPP2CA, UQCRFS1, TRIAP1, TAF2, MRPL36, BRF1, NELFB, CMPK1, PGAM4, FAF2, FMC1-LUC7L2, IGF1R, TAF5L, BET1, TAF10, SYS1, SUPT4H1, AKIRIN2,
FAU, PTBP1, H2AC17, DOHH, MCTS1, LTV1, EIF3I, ERCC2, SSX2, NOC4L, POLR2K, MMS22L, RBM8A, METTL16, DCTN5, LUC7L2, RPL35A, TNPO1, EIF3C, SEM1, TRMT5, MMGT1, AKR1B15, ANKMY2, UTP14A,
VPS36, MANF, GNL2, COX7C, SPCS2, NUP133, ZCCHC9, CIAO3, CLP1, GPS1, FSAF1, THOC3, VPS37A, WDR7, PRR13, RPF1, ANP32B, SF3B1, POTEM, POLA1, CENPI, CDC73, ALG13, TUBGCP2, ZNF705G,
VDAC1, PPP1R15B, IFNA21, SNAPC3, ARGLU1, EXOSC5, ALG14, PELP1, MAGED4B, AFG2A, KRTAP9-2, KRTAP4-4, DDX39B, TIMM9, MRPS14, SRPRA, RGS13, TMA16, THAP11, DDX27, EXOSC4, AURKA, CDC6, CDC40, ELP4,
ATP6V1H, H2BC8, CACTIN, DNAJC17, LLPH, PIK3CA, TIMM44, UBE2H, RPL10, NOP10, THAP5, TBC1D3F, IMP4, ZNF98, VPS41, GOT2, ARHGAP11B, MRGBP, SCD, SUCLA2, EIF4E2, MED9, TRAPPC8, CEP55, NOL9,
STN1, DROSHA, RARS2, ISCA2, FAAP24, ZCRB1, SNRNP27, UPF3B, TUBG2, CENPC, DDX6, ALG11, ATP5MJ, NKAP, IDI1, RPL23A, NDC1, TAF1A, CCNC, CUL2, GPHRA, SLC4A7, RPN1, PTMS, TANGO6,
LIAS, TFDP1, USP17L5, PRAMEF5, DDX43, ABT1, RPP21, VCY, DYRK1A, KRTAP12-4, CA5A, KLF16, PLRG1, GABPB1, H2BC13, AK6, PYROXD1, METTL15, HAUS5, CEBPZ, NUBP1, CFAP298, BRD7, ZMAT5, SLIRP,
MPDU1, GTF2E2, GTF2H2C, RPL37, TAF6, EXOSC9, SMC6, TTI2, HAUS8, DAP, WDR36, DHX36, HAUS7, ILF2, CERS5, HAUS6, RPS15A, SASS6, ZNF285, CHMP7, EIF3CL, PSMG2, TRRAP, FAM32A, FAM50A,
RBMXL1, OPA1, MCM3AP, SUGT1, ERLN, PRPF6, NOP53, MASTL, INTS7, RAP1B, BRD4, TFIP11, CACNG3, UROD, PAK1IP1, PPCS, ATP5F1D, BOLA3, UXT, DR1, RNMT, UTP25, ATP5MGL, YJU2B, MEN1,
MCM3, NOPCHAP1, H2AJ, EFL1, RRP7A, SDHA, INTS2, KRTAP21-1, ARHGAP24, MRPS10, ARPP19, SMG7, MT1E, DDX51, TFB2M, POLR3C, USP10, FAM91A1, SIN3A, PSMB1, HNRNPM, PDCD5, TELO2, CIAO1, ELP3,
PSMD3, GTF2A1, NUP85, NUP214, DDX46, ZNF431, FRG2C, TRPM7, SOD1, POU5F1, RAD51B, TADA3, POP7, PES1, NVL, WDR5, H2AC6, POLE2, TRAIP, OSGEP, ZNF212, ENAH, CFAP47, KANSL2, RBBP4,
USPL1, TPR, CHMP4B, TIPIN, IMMT, OAZ1, LIN52, SNAP23, RNF24, PPP2R3C, DDX41, ZNF141, CYCS, SLC25A40, AHCYL1, MRPL41, NOC2L, MRPS33, UQCRQ, KRTAP5-5, ESS2, ADAT3, CMTR1, IFNA4, MRPS18C,
ELAC2, POLR1A, ASCC3, MCPH1, PRKRIP1, SVIP, RNF113A, HNRNPA3, RNPS1, ISG20L2, FLVCR1, FERRY3, SARNP, GLMN, MIS12, NDC80, FDX2, CMC1
